Organism: Homo sapiens
Source: Enrichr library LINCS L1000 Chem Pert
Set type: genes differentially expressed after treatment with a drug or compound
Resource: https://clue.io/

Up-regulated or higher (40):
- ADAR (adenosine deaminase RNA specific)
- ADH5 (alcohol dehydrogenase 5 (class III), chi polypeptide)
- ALX3 (ALX homeobox 3)
- APBB2 (amyloid beta precursor protein binding family B member 2)
- ARHGAP28 (Rho GTPase activating protein 28)
- ARHGAP35 (Rho GTPase activating protein 35)
- ATP2B1 (ATPase plasma membrane Ca2+ transporting 1)
- ATP6V0C (ATPase H+ transporting V0 subunit c)
- BET1 (Bet1 golgi vesicular membrane trafficking protein)
- BPESC1 (blepharophimosis, epicanthus inversus and ptosis candidate 1)
- BRD3OS (BRD3 opposite strand)
- C10orf95 (chromosome 10 open reading frame 95)
- CA12 (carbonic anhydrase 12)
- CA5BP1 (carbonic anhydrase 5B pseudogene 1)
- CBFA2T2 (CBFA2/RUNX1 partner transcriptional co-repressor 2)
- CDC40 (cell division cycle 40)
- CHRDL1 (chordin like 1)
- CLCNKB (chloride voltage-gated channel Kb)
- CPNE6 (copine 6)
- CRY2 (cryptochrome circadian regulator 2)
- CYLD (CYLD lysine 63 deubiquitinase)
- EHMT1 (euchromatic histone lysine methyltransferase 1)
- FAM120A (family with sequence similarity 120 member A)
- GAPDH (glyceraldehyde-3-phosphate dehydrogenase)
- GHR (growth hormone receptor)
- GMNN (geminin DNA replication inhibitor)
- GPRASP3 (G protein-coupled receptor associated sorting protein family member 3)
- HLA-DQB1 (major histocompatibility complex, class II, DQ beta 1)
- NAXD (NAD(P)HX dehydratase)
- NOTCH1 (notch receptor 1)
- NPM1 (nucleophosmin 1)
- NR0B1 (nuclear receptor subfamily 0 group B member 1)
- NR0B2 (nuclear receptor subfamily 0 group B member 2)
- NRG1 (neuregulin 1)
- POP4 (POP4 ribonuclease P/MRP subunit)
- PTK2B (protein tyrosine kinase 2 beta)
- RNH1 (ribonuclease/angiogenin inhibitor 1)
- TCERG1 (transcription elongation regulator 1)
- ZSCAN5A (zinc finger and SCAN domain containing 5A)
- ZSWIM1 (zinc finger SWIM-type containing 1)

Down-regulated or lower (17):
MLLT11, VIPAS39, ITIH4, BIRC5, GTF2E2, RBPMS, DIMT1, BABAM2, TES, PATJ, CALM1, CALU, NRTN, POU3F2, COCH, NOX4, IER3IP1

Gene set: CPC017 MCF7 24H-norpramin-10.0
